Organism: Homo sapiens
Source: Enrichr library LINCS L1000 Chem Pert
Set type: genes differentially expressed after treatment with a drug or compound
Resource: https://clue.io/

Up-regulated or higher (163):
BAP1 ARHGEF1 ANGPTL2 FUT6 CSNK2A1 RNF167 REG1CP ATP11A GARRE1 CENPF JPT2 CYP4A11 GREM2 MAP3K7 HFE XPNPEP1 APBB1 ITGB5 SPR BIN2 DYSF ANXA11 ATP2B3 HSF1 CCDC81
PRKAR1A LRPAP1 CEP104 PHKB GABRB3 MPC2 P4HTM CENPS ATAD3A FGF5 DSG2 HOMER2 APOO FOXG1 NR1H2 HINT1 KLHDC8A C11orf71 FUT7 PAN2 TAF1A PRCP EDNRB CALU DGCR11
AURKA ANKRD10 CTNS GIN1 ARC ARID5B CYTH1 CDKN1C COL14A1 VAPB BTK ARHGAP35 CCND2 PKP3 FMO2 CD244 CRHR1 ARG2 H2BC4 ZNF232 PAGR1 FGF6 DDAH2 CACNG5 NABP1
GART CLDN7 HCG4B IFNA2 EN1 ERAP1 GZMA GEMIN4 ATP6V0E2 CORO1A DDX17 CD44 PGM5 ATP1A1 ATG9A GULP1 RAD50 GRM5 GK2 BECN1 PRKAR2A ECH1 CHST2 EHD2 TMCO1
HOXD1 TLCD3A CDK11A ALDH4A1 SLC35A1 HSPA9 FRY SORBS3 LPCAT4 EPHA3 LAP3 PTPRF APOE DCT ADAMTS7 UBQLN2 CREB1 HNF4G DHPS TBC1D31 FLAD1 MVB12B CCL25 AMDHD2 CYLD
ANKRD17 CHD8 GGA2 ADH5 GPR107 OSGIN1 FBXL12 CDC20 CYSLTR2 ARHGAP33 CASP10 ART1 EI24 FGF13 RAB3GAP2 AGAP1 CYP3A7 COBL GNAL ACO2 ELF5 CCKBR GALNS PWP1 CXCR4
SH3BP5 CCDC59 HOPX UTP14A TRIM13 AASS SYK ANXA4 BCLAF1 AQP1 PRKAR1B CTRL CA14

Down-regulated or lower (99):
- ABHD6 (abhydrolase domain containing 6, acylglycerol lipase)
- ACAA1 (acetyl-CoA acyltransferase 1)
- ACTL7A (actin like 7A)
- ADAMTS2 (ADAM metallopeptidase with thrombospondin type 1 motif 2)
- ALDOA (aldolase, fructose-bisphosphate A)
- ALDOB (aldolase, fructose-bisphosphate B)
- ANPEP (alanyl aminopeptidase, membrane)
- ANXA2P3 (annexin A2 pseudogene 3)
- APOL3 (apolipoprotein L3)
- APPBP2 (amyloid beta precursor protein binding protein 2)
- ARFGEF1 (ARF guanine nucleotide exchange factor 1)
- ASB8 (ankyrin repeat and SOCS box containing 8)
- BBLN (bublin coiled coil protein)
- C5 (complement C5)
- CASP10 (caspase 10)
- CASP7 (caspase 7)
- CASQ2 (calsequestrin 2)
- CBLB (Cbl proto-oncogene B)
- CD55 (CD55 molecule (Cromer blood group))
- CHD3 (chromodomain helicase DNA binding protein 3)
- CLEC1B (C-type lectin domain family 1 member B)
- CLU (clusterin)
- CLUL1 (clusterin like 1)
- COPB2 (coat protein complex I subunit beta 2)
- COPS2 (COP9 signalosome subunit 2)
- COPS7B (COP9 signalosome subunit 7B)
- COPS8 (COP9 signalosome subunit 8)
- CPOX (coproporphyrinogen oxidase)
- CRISP3 (cysteine rich secretory protein 3)
- CRK (CRK proto-oncogene, adaptor protein)
- CRY2 (cryptochrome circadian regulator 2)
- CRYZ (crystallin zeta)
- CTNNA1 (catenin alpha 1)
- CTSD (cathepsin D)
- CUL9 (cullin 9)
- CYP51A1 (cytochrome P450 family 51 subfamily A member 1)
- DCTN5 (dynactin subunit 5)
- DICER1 (dicer 1, ribonuclease III)
- DKC1 (dyskerin pseudouridine synthase 1)
- DLK2 (delta like non-canonical Notch ligand 2)
- DRAP1 (DR1 associated protein 1)
- DSP (desmoplakin)
- ELK4 (ETS transcription factor ELK4)
- ENSA (endosulfine alpha)
- ESR1 (estrogen receptor 1)
- EZR (ezrin)
- FAT2 (FAT atypical cadherin 2)
- FBXO11 (F-box protein 11)
- FKBP1A (FKBP prolyl isomerase 1A)
- GFRA3 (GDNF family receptor alpha 3)
- GNS (glucosamine (N-acetyl)-6-sulfatase)
- GRM4 (glutamate metabotropic receptor 4)
- H2BC8 (H2B clustered histone 8)
- HEG1 (heart development protein with EGF like domains 1)
- HEPH (hephaestin)
- HLF (HLF transcription factor, PAR bZIP family member)
- HLTF (helicase like transcription factor)
- HMGN5 (high mobility group nucleosome binding domain 5)
- HOXD10 (homeobox D10)
- HSD17B12 (hydroxysteroid 17-beta dehydrogenase 12)
- IDUA (alpha-L-iduronidase)
- IGFBP6 (insulin like growth factor binding protein 6)
- IGHM (immunoglobulin heavy constant mu)
- IGSF3 (immunoglobulin superfamily member 3)
- INAVA (innate immunity activator)
- INF2 (inverted formin 2)
- ING1 (inhibitor of growth family member 1)
- ITSN1 (intersectin 1)
- LINC01565 (long independently transcribed non-coding RNA 1565)
- MELK (maternal embryonic leucine zipper kinase)
- MSX1 (msh homeobox 1)
- NGRN (neugrin, neurite outgrowth associated)
- NR0B1 (nuclear receptor subfamily 0 group B member 1)
- NR0B2 (nuclear receptor subfamily 0 group B member 2)
- PKLR (pyruvate kinase L/R)
- PMAIP1 (phorbol-12-myristate-13-acetate-induced protein 1)
- PSMG1 (proteasome assembly chaperone 1)
- RETREG2 (reticulophagy regulator family member 2)
- RPL18 (ribosomal protein L18)
- RPL39L (ribosomal protein L39 like)
- RRP8 (ribosomal RNA processing 8)
- SBSPON (somatomedin B and thrombospondin type 1 domain containing)
- SLC14A2 (solute carrier family 14 member 2)
- SPINK2 (serine peptidase inhibitor Kazal type 2)
- TCTN3 (tectonic family member 3)
- TRIM2 (tripartite motif containing 2)
- TSPAN3 (tetraspanin 3)
- VCAN (versican)
- ZNF274 (zinc finger protein 274)
- ZNF783 (zinc finger protein 783)
- ZNF787 (zinc finger protein 787)
- ZNF79 (zinc finger protein 79)
- ZNHIT2 (zinc finger HIT-type containing 2)
- ZNHIT3 (zinc finger HIT-type containing 3)
- ZNHIT6 (zinc finger HIT-type containing 6)
- ZSCAN12 (zinc finger and SCAN domain containing 12)
- ZSCAN16 (zinc finger and SCAN domain containing 16)
- ZYX (zyxin)
- ZZEF1 (zinc finger ZZ-type and EF-hand domain containing 1)

Gene list: CPC010 HCC515 6H-homoharringtonine-10.0
